# CRCGN012_HEPG2_24H:B05

Organism: Homo sapiens
Source: Harmonizome dataset Carcinogenome Chemical Perturbation Carcinogenicity Signatures
Set type: small molecule perturbation
Association: gene-small molecule perturbation associations by differential expression of gene following small molecule perturbation
Measurement: gene expression by L1000 assay

DMSO perturbation at 24 h in HEPG2 (Carcinogenome)

Increased expression (34):
HERC6 P4HTM UBQLN2 DYNLT3 STIMATE INPP4B CCNA1 CSK MAMLD1 CCL2 GSTZ1 NUDT9 ZBTB35 CXCR4 CXCL2 NOSIP PLSCR1 TIAM1 CYCS SATB1 SH3D19 CEBPD MCM3 IDE MAPKAPK5
MMP1 PMM2 RPS6KA1 ZNF589 VGLL4 NFATC4 BLMH TAOK3 CCNF

Decreased expression (24):
- CCDC86 (coiled-coil domain containing 86)
- ITFG1 (integrin alpha FG-GAP repeat containing 1)
- GDF15 (growth differentiation factor 15)
- KDM3A (lysine demethylase 3A)
- ST6GALNAC2 (ST6 N-acetylgalactosaminide alpha-2,6-sialyltransferase 2)
- VAT1 (vesicle amine transport 1)
- ZNF586 (zinc finger protein 586)
- DNAJA3 (DnaJ heat shock protein family (Hsp40) member A3)
- HSD17B11 (hydroxysteroid 17-beta dehydrogenase 11)
- HACD3 (3-hydroxyacyl-CoA dehydratase 3)
- IARS2 (isoleucyl-tRNA synthetase 2, mitochondrial)
- CASP7 (caspase 7)
- ADI1 (acireductone dioxygenase 1)
- PEG10 (paternally expressed 10)
- RFC2 (replication factor C subunit 2)
- TLCD3A (TLC domain containing 3A)
- ZMIZ1 (zinc finger MIZ-type containing 1)
- ZW10 (zw10 kinetochore protein)
- EGF (epidermal growth factor)
- DHRS7 (dehydrogenase/reductase 7)
- ITGB1BP1 (integrin subunit beta 1 binding protein 1)
- NR0B2 (nuclear receptor subfamily 0 group B member 2)
- KRT15 (keratin 15)
- DNAJA2 (DnaJ heat shock protein family (Hsp40) member A2)
